Set: Streptomycin-120 mg/kg in Saline-Rat-Kidney-5d
Species: Rattus norvegicus
Database: Enrichr library DrugMatrix
Set type: genes differentially expressed in rat or human cells and tissues after a compound
Resource: https://ntp.niehs.nih.gov/drugmatrix/

Up-regulated or higher (273):
Ceacam9, Nt5e, Tmem252, Rhoa, Cdc42, Emc3, Map3k12, Gda, Hipk2, Cib1, Med1, Nptxr, Ak3, Glyatl2, Lamp2, Txnip, Ammecr1l, Ddx24, Zbtb7a, Ybx1, Glmp, Ndufb11, Perp, Akap4, Dnajb9,
Znrf1, Qki, Anp32a, Kdm5b, Abi1, Lrpap1, Rai14, Stmp1, Gpha2, S100a16, Sptbn1, Cyp2e1, Ube2b, Mrps7, C17h6orf62-ps1, Banf1, Zdhhc3, Phb2, Irf2bpl, Pnrc1, Add3, Ccnt2, Cstb, Kcna2, Mmp11,
Cd63, Bcr, Abcc1, Hrg, LOC682217, Ninj1, Maf, Erlin1, Ltap1, Zfp354a, Tns1, Wbp1l, Tsn, Tubb4b, Cdk19, Vamp2, Slc17a5, Cxxc5, Atp2b1, Id2, Il6st, Tmed7, Sc5d, Tor1aip1, Rarres2,
Nf1, Stat3, Dyrk2, Wbp2, Abtb2, Sult2a2, Dst, Zeb1, Tcf4, Mapt, Galnt2, Hand1, Aspa, Rabl6, Mxd4, Trio, Grpel1, Fyttd1, Gpr21, Yrdc, Sod2, Stx7, Cd74, Cyp1a1, Chd4, Alcam,
Dab2ip, Ccdc86, Rbp1, Jmjd1c, Dus1l, Epb41l5, Hao2, Cfl1, Bach1, Glod5, Lman1, Mrpl18, Selenof, Adap2, Uty, Csde1, Pck1, Lage3, Wdfy1, Pxmp4, Rrp7a, Ppp3ca, Nfib, Pts, Galm,
Cblb, Hspe1, Agtrap, Adora3, Slc22a1, Wdr37, Hip1, Psma4, Lrp6, Igfbp3, Psat1, Ctsl, Lyplal1, Cisd2, Creg1, Popdc2, Ipmk, Cdc50a, Calml4, Mpp1, Pecr, Slc22a18, Idi1, Cdkn1c, Glb1,
Mef2a, Tsku, Sertad2, Ndrg1, Tsc22d4, Tsc22d1, Glul, Hrk, Acadl, Eif3a, Gldc, Cipc, Slco1a8, Zdhhc20, Selenow, Arf4, Slc25a4, Irak2, Itm2c, Prelid1, Atp1b1, Palm2akap2, Slc4a4, Mgll, Pabir1,
Eif5, Scn4a, Igsf11, RT1-Da, Cxcl10, Gnpnat1, Camk2n1, Cltrn, Atp6v1c1, Brd2, Abcb10, Oxr1, Cpne3, Gabarap, Fkbp5, Psma6, Psmd4, Arhgef12, Barhl1, Ppargc1a, Ddx6, Ednrb, Peli1, Acaa2, Dusp7,
Gdf15, Mrpl45, Gbe1, Tmlhe, Cideb, Dusp2, Dao, Desi2, Slc7a12, Rbm25l1, Espn, Dgkg, Fndc3b, Adipor2, RGD1565157, Cpd, Pdlim5, Klf7, Rab29, Slc29a3, Rpp14, Gstm1, Hmga2, Cbx6, Chst10,
Spp2, Rpsa, Tob2, Klf9, Diaph1, Bckdhb, Cul3, Tagln2, Gdi2, Grhpr, Msl2, Slc25a52, Inhbe, Plpp3, Ikzf5, Nlgn2, Stt3b, Baat, Abcc4, Kmt5a, Rps17, Mmp2, Mtdh, Usp2, Top1,
Srrm2, Magt1, Eps8, Taf11, Rhoc, Son, Mgat3, Secisbp2l, Cavin1, Ddc, Tln2, Pdpk1, Rin2, Tbca, Klf6, Vps51, Lamp1, Tacr1, Fth1, Mrpl43, Cpeb4, Rcor1

Down-regulated or lower (327):
Aadat, Acad8, Acadm, Acox1, Acsm2, Acss2, Acy1, Adi1, Adss2, Agrn, Agxt2, Ahcy, Akr1a1, Akr1b1, Akr7a3, Aldh6a1, Anapc11, Anapc5, Ankrd10, Anp32e, Anpep, Anxa5, Ap2m1, Apoe, Apoo,
Araf, Arl2bp, Arl8b, Arpin, Atad3a, Atp5f1a, Atp5f1c, Atp5f1d, Atp5mf, Atp5pb, Atp6ap2, Atp6v1f, Bcap31, Bok, Bri3, Bsg, Bud31, C5h1orf210, Calb1, Calm2, Calm3, Cdo1, Cela1, Ces1c, Chchd3,
Chmp5, Chpt1, Churc1, Cisd1, Clcnka, Cltc, Cmpk1, Cnn3, Coa5, Comt, Copa, Copb2, Cops4, Cops6, Cops9, Cox5a, Cox7a2l, Cox7b, Cryab, Cryz, Ctbp1, Cth, Ctnnal1, Cux1-ps1, Cxcl12,
Cyb5a, Cycs, Cyp4a8, Dcxr, Decr1, Defb1, Dek, Dio1, Dpp4, Dpp7, Dpys, Dynll1, Echs1, Eci3, Eef1b2, Efr3a, Egf, Eif3h, Eif4g2, Emc2, Epcam, Ephx2, Esd, Etnk1, Ezr,
Fbln5, Fh, Fmo3, Fundc1, Fuom, Fxyd2, G0s2, G6pc1, Gal, Galnt11, Gamt, Gc, Gclc, Gclm, Ggh, Grn, Gsta2, Gstp1, Gstt3, Haao, Hadh, Hadhb, Hcfc1r1, Herpud1, Hexa,
Higd2a, Hk1, Hnmt, Hoga1, Hsbp1, Hspa5, Hspa8, Iah1, Ibsp, Idh3g, Inmt, Ip6k1, Isyna1, Jade1, Jagn1, Kansl2, Katnbl1, Kgd4, Khk, Kiaa1191, Kifap3, Pnp, Kmt2b, Krt7, Lamtor2,
Lamtor4, Larp4b, Ldha, Ldhal1, Ldhb, Ldhd, Lgals3bp, Lias, LOC302085, LOC685548, LOC690109, Lrp2, Lyz2, Mal2, Manf, Map2k5, Map4k3, Mavs, Mcee, Mdh1, Mdh2, Mgp, Micos10, Mif, Mpc1,
Mpst, Mrfap1, Mrpl11, Mrps14, Mrps16, Mrps33, Mrps35, Msl3, Mtmr6, Myh9, Nat8f3, Ndufaf8, Ndufb10, Ndufb5, Ndufs7, Nherf1, Nipsnap1, Nit1, Nme2, Nnt, Npc2, Nr0b2, Nrep, Nudt4, Ola1,
Oplah, Osgin1, Ostf1, Oxa1l, Pan3, Papss1, Pbld1, Pdgfa, Pgam1, Pgap6, Pgk1, Phpt1, Pkig, Pklr, Plac8, Plau, Plpbp, Pole4, Ppp1cb, Ppp1cc, Ppp1r1b, Ppp2cb, Prdx1, Prdx2, Prph,
Psma1, Psmb3, Psme1, Ptgr2, PTHR1, Pyroxd2, Rack1, Raly, Rap1gap, Rb1, Rbis, Rbm39, Retsat, RGD1561181, RGD1564906, Rheb, Rhot1, Rida, Rmnd5a, Rnasek, Rnf5, Rnf7, Rnps1, Rpl10, Rpl10a,
Rpl12, Rpl23, Rpl29, Rpl39, Rpl6, Rps10, Rps11, Rps15, Rps20, Rps3a, Rps6, Rps8, S100a1, S100a4, Samm50, Sccpdh, Scp2, Sdcbp, Sdhb, Sec31a, Selenbp1, Selenop, Septin4, Serf2, Serp1,
Serping1, Sert1, Skap2, Slc22a2, Slc25a10, Slc25a3, Slc35b3, Slc38a2, Slc3a1, Slco1a1, Smad5, Smpd1, Snn, Snx2, Snx3, Sod1, Sostdc1, Sparc, Spcs3, Spp1, Src, Sub1, Sypl1, Taldo1, Tardbp,
Tceal8, Tff3, Thnsl2, Timm13, Timm8a1, Tm9sf2, Tmem14c, Tmem150a, Tmem248, Tomm22, Tpt1, Tram1, Tspan3, Tst, Ugdh, Ugp2, Umod, Uqcrh, Use1, Vdac2, Wdr13, Xpo7, Ywhag, Ywhah, Zfand6,
Zfp36l1, Zfp638
